Organism: Homo sapiens
Source: Enrichr library Drug Perturbations from GEO
Set type: genes differentially expressed after treatment with a drug or compound
Resource: http://www.ncbi.nlm.nih.gov/geo/

Up-regulated or higher (237):
KCNH4, STARD4, UBA7, ABCA1, ARHGAP9, CFP, IFNGR1, ARAP1, MANBA, THEMIS2, VSIR, PRDX5, FERMT3, FKBP2, USP17L2, ASB2, CYBB, S100A8, P4HA1, CTSZ, HLA-J, PTGS1, ADA, TYK2, HLA-B,
RARB, CCL2, SNORD115-17, ASRGL1, ITPR2, MYO1F, FGR, CEBPE, SNORD115-20, IVNS1ABP, CES1, TMEM156, PARP14, CXCR2, FLOT1, ABHD2, TNFAIP2, ALOX5AP, UCN, ELF4, DYSF, IFI35, ERAP2, RNU5D-1, ITGAX,
RCSD1, RGS10, VLDLR, ASPNAT, RNA28S5, PLCB2, CASP7, RPPH1, CCR1, SNORD115-16, PKN1, RAD23A, HLA-A, BRI3, SNORD115-43, GPR160, PSG8, CDC42EP4, PFKFB4, CD52, NLRC4, IL31RA, HLA-H, SNORD115-44, METTL5,
SNORD115-41, EPAS1, SERPINB1, NECTIN1, SREBF1, ZNRF2, PADI2, UIMC1, LRRC25, B3GNT2, HLA-C, ADGRG3, BHLHE40, SEPT5-GP1BB, CD38, OAS3, ITGAM, LGALS9C, ADGRE3, NCF1, INSIG2, SNRPN, PLAAT4, LGALS3BP, PKM,
EWSR1, CXCR4, SNORD115-5, LFNG, CTSS, MDK, PARL, HLA-E, DEFA3, TGM2, SNORD115-34, CDK5RAP3, LRG1, TMC8, OGFR, CD300A, DDX60L, JAML, HLA-G, GRK6, DEFA4, CCDC88B, SMOX, UBE2MP1, FAM20C,
ALDOC, IFITM10, MGST2, CDKN2D, MIR197, ICAM4, SNORD115-24, GNG2, NCOA3, SNORD115-22, PAK1, LRRK2, FBP1, HK3, SLA, CRISP3, LAMB3, C1RL, MIR125B1, SNORD115-9, ITGB7, GCA, EPB41L4A-AS1, SLC44A1, APOBR,
SLC2A3, SEMA6B, APBB1IP, RPL21P28, SLCO5A1, GM2A, SNORD115-7, NDRG1, IL10RB, MICOS10, HCLS1, PADI4, GUSB, PLEK, B4GALT1, CSF3R, CCL24, SNORD115-21, SPP1, ITGA6, SLC8B1, CTSD, USP17L6P, BPI, USP17L20,
NDUFA13, IRF1, CEBPB, B2M, STXBP2, DDIT4, PSMB9, CD101, GADD45A, SNORD115-1, HPCAL1, EEF1AKMT1, PIK3CG, MIR202, TMC6, SNORA73A, ICAM3, SNORD115-26, TXNIP, LOC653653, ITGB2, SNORD115-42, SNORD115-29, PSMB8, PRAM1,
COTL1, SPRR2B, ICAM1, SLC2A5, FFAR2, LINC01002, DUSP6, ALAS1, DHRS3, ADD3, AGO1, ROR2, NAGA, RPS8, ZFAS1, PALLD, NCF2, SCARNA7, STING1, DAAM2, IGHG1, APOL6, MCEMP1, SNORD115-6, DAPP1,
PTGES, FAM107B, TRIR, MERTK, SELL, PDCD4, CYBA, TSPAN14, PPP1R9B, APLP2, UBALD2, SNORD115-36

Down-regulated or lower (363):
ABI2 ADGRE2 ADI1 AHNAK ALMS1 ANKRD12 ANPEP ANXA2 ANXA8 APBB2 ARF2P ASGR2 ASIC1 ASS1 ATF7IP2 ATG2B ATMIN ATP1B1 ATP5MC1 ATXN7L1 B4GALT6 BBS10 BBS7 BCL11A BCL2
BEND3 BEND6 C11orf24 C12orf75 C15orf61 C18ORF21 CA2 CA8 CAPN2 CCDC26 CCDC34 CCDC66 CCDC86 CCNE2 CDC42EP3 CDIN1 CDK15 CENPQ CENPU CEP170 CEP170P1 CEP83 CGRRF1 CHAC2 CHST11
CLEC5A CLN5 CLOCK CMSS1 COX16 COX5B CRTC3 CSPP1 CST7 CTNNAL1 CTSG CTSH CTSW CYB5A CYB5D1 CYP1B1 CYTL1 DCAF17 DCP1B DCUN1D4 DDHD1 DDIAS DENND11 DMAC1 DNAAF9
DNMT3B DPH6 DSCC1 DTD2 DTWD1 DTYMK DUSP10 E2F5 EBAG9 EBF3 EIF1AD ELOVL3 EPHX1 EPX ERP27 ESCO2 F3 FAIM FAM171B FAM217B FAM43A FARS2 FASTKD3 FBXO16 FCGR2A
FCHSD2 FDXACB1 FFAR4 FIRRM FLJ36840 FNTB GAS5 GEMIN5 GINS2 GNG4 GPAM GPR85 H3C1 H4C4 HACD2 HAUS1 HDC HERC5 HIP1 HOMER1 HS6ST1 HSP90AA6P HSPA1B HSPB1 HVCN1
HYLS1 IFT74 IL17RA INPP5A INTS4 JPX KIF15 KIF20B KLRA1P LGALS1 LHFPL6 LMLN LOC100129033 LOC100134822 LOC642947 LOC728323 LRRC37B LRRC8C LRRCC1 LSM5 LYZ MANEA MAP7D3 MCAM MGST1
MGST3 MIMS1 MIR142 MIR155HG MIR15A MIR181B1 MIR186 MIR19B1 MIR21 MIR9-2HG MLLT11 MMP2 MMP9 MNAT1 MND1 MNS1 MOK MORN2 MRC2 MRPL13 MRPL35 MRPL40 MRPS11 MS4A3 MT1F
MT1G MT1X MT2A MTA3 MTARC1 MTUS1 MYO1B NAF1 NARS2 NCALD NCS1 NDUFB6 NOL7 NPM3 NQO1 NSMF NT5DC2 NT5DC3 NUDT5 NUDT7 OCR1 OSBPL11 OSER1 P2RY2 PARGP1
PARPBP PCGF6 PCYOX1 PDE3B PDP1 PDP2 PEA15 PFKM PGBD5 PHACTR4 PHLPP2 PIK3C2A PIK3R4 PMS1 POLE2 POP4 POP7 PPP1R12B PRG2 PRXL2C PSD3 PTGER4 PTPRE RAB38 RALGAPA1
RASAL2 RBBP9 RBP4 RDH10 RESF1 RET RFLNB RHEX RIDA RNASE2CP RNF125 RNF130 RNU4ATAC RNU5A-1 ROPN1L RPAP2 RPGRIP1L RPP21 RPP38 RPP40 RSU1 RTKN2 SACS SASS6 SCARNA9L
SCRN3 SDC2 SEPTIN14P20 SERINC5 SERPINB8 SETMAR SGO1 SHLD2P1 SIRAL1 SLC10A5 SLC20A1 SLC25A19 SLC39A14 SLPI SNAP29 SNORA13 SNORA16A SNORA20 SNORA23 SNORA24 SNORA38B SNORA3A SNORA4 SNORA50A SNORA71D
SNORA74A SNORA75 SNORD13 SNORD13P3 SNORD14C SNORD14E SNORD15A SNORD36A SNORD36B SNORD41 SNORD42A SNORD45A SNORD47 SNORD4A SNORD4B SNORD5 SNORD51 SNORD58A SNORD79 SNORD82 SPARC SPATA9 SPATS2L SPHAR SPICE1
SPRY4 SSBP2 STAB1 STAMBPL1 STIL STRADB STS SYT11 TAF2 TAF4B TAF9B TAS2R14 TAS2R20 TAS2R4 TAS2R50 TBL1X TENT4B TENT5C TMED10P1 TMEM160 TMEM177 TMEM254 TMTC2 TNF TNFRSF21
TNFSF10 TRAK2 TRAM2 TRIM13 TSLIG1 TULP3 TXNDC16 UBE2NL UBR3 UBXN8 UFSP2 USP13 VANGL1 VAV2 VIM VTRNA1-1 VTRNA1-3 WT1-AS ZBTB11 ZBTB16 ZEB2 ZNF138 ZNF271P ZNF280C ZNF382
ZNF398 ZNF429 ZNF473 ZNF480 ZNF566 ZNF567 ZNF593 ZNF597 ZNF675 ZNF681 ZNF737 ZNF749 ZRANB3

Set: Retinoic acid 444795 human GSE23702 sample 3232
Study: GSE23702
